# Glycyrrhizic acid_CHP-212

Organism: Homo sapiens
Source: Harmonizome dataset Tahoe Therapeutics Tahoe 100M Perturbation Atlas
Set type: drug perturbation
Association: gene-drug perturbation associations by differential expression of gene following drug perturbation
Measurement: gene expression by RNA-seq

Glycyrrhizic acid perturbation in CHP-212 cell line (Tahoe Therapeutics)

Increased expression (100):
- GAPDH (glyceraldehyde-3-phosphate dehydrogenase)
- HELZ (helicase with zinc finger)
- FAM13A (family with sequence similarity 13 member A)
- EEF1G (eukaryotic translation elongation factor 1 gamma)
- FMN1 (formin 1)
- PHLDA1 (pleckstrin homology like domain family A member 1)
- TAF1D (TATA-box binding protein associated factor, RNA polymerase I subunit D)
- PGK1 (phosphoglycerate kinase 1)
- CNOT1 (CCR4-NOT transcription complex subunit 1)
- ZMYM2 (zinc finger MYM-type containing 2)
- MMAB (metabolism of cobalamin associated B)
- RBPJ (recombination signal binding protein for immunoglobulin kappa J region)
- MAP1B (microtubule associated protein 1B)
- BIRC6 (baculoviral IAP repeat containing 6)
- NPEPPS (aminopeptidase puromycin sensitive)
- NUP58 (nucleoporin 58)
- PABPC1 (poly(A) binding protein cytoplasmic 1)
- NAMPT (nicotinamide phosphoribosyltransferase)
- EEF2 (eukaryotic translation elongation factor 2)
- PDIA3 (protein disulfide isomerase family A member 3)
- PKM (pyruvate kinase M1/2)
- MMP2 (matrix metallopeptidase 2)
- REV3L (REV3 like, DNA directed polymerase zeta catalytic subunit)
- TNKS (tankyrase)
- PUM2 (pumilio RNA binding family member 2)
- ZNF292 (zinc finger protein 292)
- FHIP1A (FHF complex subunit HOOK interacting protein 1A)
- FNDC3B (fibronectin type III domain containing 3B)
- USP36 (ubiquitin specific peptidase 36)
- SPAG9 (sperm associated antigen 9)
- EGLN1 (egl-9 family hypoxia inducible factor 1)
- GNA13 (G protein subunit alpha 13)
- ADGRG6 (adhesion G protein-coupled receptor G6)
- WAC (WW domain containing adaptor with coiled-coil)
- XPO1 (exportin 1)
- CCNY (cyclin Y)
- HMGB2 (high mobility group box 2)
- CDC27 (cell division cycle 27)
- CTNNA1 (catenin alpha 1)
- ITPRID2 (ITPR interacting domain containing 2)
- CHD1 (chromodomain helicase DNA binding protein 1)
- UBE2D3 (ubiquitin conjugating enzyme E2 D3)
- DHX9 (DExH-box helicase 9)
- HIF1A (hypoxia inducible factor 1 subunit alpha)
- CCNL1 (cyclin L1)
- BRWD1 (bromodomain and WD repeat domain containing 1)
- FOXO3 (forkhead box O3)
- CASC3 (CASC3 exon junction complex subunit)
- FLNA (filamin A)
- NKTR (natural killer cell triggering receptor)
- AKT3 (AKT serine/threonine kinase 3)
- FXR1 (FMR1 autosomal homolog 1)
- P4HB (prolyl 4-hydroxylase subunit beta)
- FAM13B (family with sequence similarity 13 member B)
- GULP1 (GULP PTB domain containing engulfment adaptor 1)
- KIRREL1 (kirre like nephrin family adhesion molecule 1)
- AOPEP (aminopeptidase O (putative))
- PCM1 (pericentriolar material 1)
- QKI (QKI, KH domain containing RNA binding)
- UTY (ubiquitously transcribed tetratricopeptide repeat containing, Y-linked)
- TCERG1 (transcription elongation regulator 1)
- ATP2B1 (ATPase plasma membrane Ca2+ transporting 1)
- PJA2 (praja ring finger ubiquitin ligase 2)
- KDM6A (lysine demethylase 6A)
- EIF2AK3 (eukaryotic translation initiation factor 2 alpha kinase 3)
- RNF24 (ring finger protein 24)
- RPL4 (ribosomal protein L4)
- NCOR1 (nuclear receptor corepressor 1)
- TOP2A (DNA topoisomerase II alpha)
- GPCPD1 (glycerophosphocholine phosphodiesterase 1)
- PRPF8 (pre-mRNA processing factor 8)
- CLTC (clathrin heavy chain)
- RFX7 (regulatory factor X7)
- COG5 (component of oligomeric golgi complex 5)
- BCLAF1 (BCL2 associated transcription factor 1)
- RSRC2 (arginine and serine rich coiled-coil 2)
- DSCAM (DS cell adhesion molecule)
- VAT1 (vesicle amine transport 1)
- YTHDC1 (YTH N6-methyladenosine RNA binding protein C1)
- ZNF148 (zinc finger protein 148)
- PNISR (PNN interacting serine and arginine rich protein)
- FRMD6 (FERM domain containing 6)
- ARGLU1 (arginine and glutamate rich 1)
- TNRC6A (trinucleotide repeat containing adaptor 6A)
- TRAM1 (translocation associated membrane protein 1)
- MAP3K1 (mitogen-activated protein kinase kinase kinase 1)
- TBK1 (TANK binding kinase 1)
- PPP2R5E (protein phosphatase 2 regulatory subunit B'epsilon)
- RBM33 (RNA binding motif protein 33)
- WDPCP (WD repeat containing planar cell polarity effector)
- PFKFB4 (6-phosphofructo-2-kinase/fructose-2,6-biphosphatase 4)
- ABCA5 (ATP binding cassette subfamily A member 5)
- CENPE (centromere protein E)
- NUP54 (nucleoporin 54)
- KMT2C (lysine methyltransferase 2C)
- PDK3 (pyruvate dehydrogenase kinase 3)
- TET2 (tet methylcytosine dioxygenase 2)
- ANKRD12 (ankyrin repeat domain 12)
- JPT1 (Jupiter microtubule associated homolog 1)
- ATXN2L (ataxin 2 like)

Decreased expression (100):
NRG1, LSAMP, AKAP12, DDX1, VCL, NALF1, VIM, EXT1, IGF2, ACTG1, PTPRD, EFNA5, PTMA, THSD4, RPS6, RPS24, HSP90B1, IER3, LRFN5, IMMP2L, SYT1, BPTF, RPL11, TPT1, TIMP3,
BCAS3, RPS8, HSPA5, CUX1, NPAS2, RPL35A, ZBTB20, NPM1, CACNA2D1, TMSB10, MACF1, RPL31, RPL38, RPS25, KLHL13, PDLIM5, ZNF804A, CTNND1, ASPH, DLC1, RPLP1, PDE10A, AGAP1, MCL1, TOMM20,
CEMIP, GCC2, BICD1, AHNAK, RPS12, BMPR2, SLIT2, RPL19, LOC102724023, PLEKHA5, RBMS3, COL4A5, RIGI, KCNMA1, KPNB1, LINGO2, ZSWIM6, CPED1, CANX, NREP, MAPK10, SP100, TBC1D22A, MTHFD1L, PARD3,
TRIM24, RPL26, MYO1E, TPM1, RPS29, RSL1D1, DHRSX, RNF213, TM4SF1, SERPINE1, DNM3, HM13, RPL34, PTPRK, TPM4, DIAPH2, KIF26B, COL1A1, RPTOR, ASAP1, CDH13, GPATCH2L, ANKIB1, TIMP2, FBXO11
